Gene set: GSE197555 0 V 3 TRAMETINIB HUMAN
Species: Homo sapiens
Database: Enrichr library RummaGEO DrugPerturbations 2025
Study: GSE197555
Set type: genes differentially expressed after treatment with a drug or compound
Resource: https://rummageo.com/

Up-regulated or higher (997):
DCBLD2, PHC1, MRAS, STAT5B, GRAMD1A, SARS2, RPAIN, HSPA12A, PLEK2, PDE8B, ANXA4, PNPLA2, C1RL, TENM2, LAMB3, EGLN2, TRIB1, NHERF1, PLK2, EFTUD2, PAFAH1B3, KIAA1549L, HACD2, GJA1, ADAM12,
CDC25B, PLEKHG4, TSTD1, HSPA1A, PLEKHF2, TPM1, FCHO1, UGDH, CNFN, MXRA7, SHKBP1, ASB4, C2CD3, CYRIB, ABCC3, HLA-DMB, ABTB1, PLA1A, BICC1, RDH10, INCENP, SCAF1, PEG10, VCL, TNNC1,
IGFBP3, LTBP4, IL31RA, SGCE, IQSEC2, JAG1, PSPH, BACC1, SSH3, COL13A1, WDTC1, IFNL1, MTA2, PRKCH, SMAD3, OPA3, SMAD6, TNS3, NATD1, FAM222B, TATDN1, AKR1C2, GFPT2, PRPF8, BABAM2,
CD9, KCTD11, RIPK4, AQP3, MYCBPAP, ZFAND5, PIKFYVE, MMP24, GABRB3, SWAP70, PSMC4, NR5A2, STEAP2, DUSP12, ARL4C, TNFRSF1A, BCO1, CALCOCO1, PHC2, STIP1, MDK, CNOT12, SYNC, ABCC4, CAPNS1,
ZNF526, CADM1, C8orf33, MYOCD, COL5A1, LSM14A, GCLC, MICALL1, TOLLIP, PDE8A, EPAS1, ITGA10, PPARG, SERTAD3, RAP1GAP, MED13L, IFIT2, STAT3, AP2A1, TMCC1, ATP8B1, RECQL4, DEDD2, PDK2, DBNDD1,
TGFA, CDK5RAP3, PHLDA1, BMP1, SLC35D2, APOBEC3C, ADPRHL1, DAZAP2, HNF1B, CPSF1, SUMF2, PAFAH1B1, GTF2I, RIN3, RASSF10, ZNF532, PLOD2, ANKRD34B, KIF12, HAND2, MICAL2, LHFPL2, NPC1, MAP3K9, HS6ST1,
MTMR11, ARHGAP24, WIPF1, COL1A1, TSPAN15, COL6A2, ATP10A, PRPF38B, KCNH8, LOXL2, EPB41L4B, TAX1BP3, SMARCA1, SAMD4B, ACLY, GLIS3, ISG15, HAS3, COL4A2, KIF13B, SQOR, BIRC3, AREL1, HSPA1B, ELF3,
MMP24OS, IFIT1, CEP89, AKT2, ZNF395, CCDC120, PCDH9, OPTN, TXNDC17, MACF1, PADI1, ARHGEF1, CXCL3, DCBLD1, CACNG6, ARHGEF10L, MRFAP1, CCDC14, CCDC34, DAPK1, CNKSR3, EIF4A2, TTC9C, SLC45A4, SOD2,
NCAPD2, ZC3H3, APLF, ABTB3, HEXIM1, TIPARP, GPS2, CRBN, C3, ZDHHC19, F2R, ARFGAP2, PAF1, CYFIP1, ITGA2, YPEL2, VGLL3, TLE1, NFE2, SERPINE1, IRF3, CDC42EP4, IFIT3, PCED1A, TP53,
ZNF146, GALK1, GEMIN7, IRF2BP2, ARHGAP35, C1R, DNAJB12, HSD3B1, EIF3K, IDS, RFTN1, CNOT3, PODXL, TRIM47, CHCHD2, UPK3B, FZD2, THEMIS2, RIC8B, DPP9, IL4R, WNT7B, SLC38A1, COPS3, ST6GAL2,
KCNK5, CIC, HPS3, CLDN2, NME8, SMIM14, SH3BP4, MMD, AP2B1, GSK3A, WRAP53, PDZD8, SPG21, GABARAP, NNMT, TACC1, MYO18A, RABL3, PTTG1IP, CCDC9, AHDC1, HOXB8, ACADVL, CTDNEP1, PIMREG,
MYEOV, CLSTN1, PSMD3, TMEM230, RASSF6, GPRC5C, VOPP1, TLL1, VDAC2, ETNK1, ARNT2, NCALD, PRPF31, CCDC144A, EIF4G2, PRDM11, WFS1, F2RL1, ZZEF1, PGRMC2, ZNF853, GKN1, ACO1, SYNJ2, MSL3B,
MBOAT7, DNAJB9, ALDH3A2, PDXK, PTGES, ATP9B, B4GALT5, CARS1, YWHAZ, SLC23A1, FKBP4, GNPDA1, LMCD1, CPT1A, NCOR1, MITF, FOSL2, MRPL38, IL20RB, ITGA3, REEP2, SEMA4D, LGR4, RASSF2, EHD2,
SGSM2, ERMP1, BCAM, MPRIP, ACD, ARHGEF18, MGLL, MCRIP1, ID1, SHB, DNAJC22, PRICKLE2, HABP4, DNAI7, NAPSA, PLS3, SLC1A7, URI1, IGF2BP1, EPN1, DZIP1, STRN4, RTN4RL2, GNAI1, HORMAD1,
TLN1, PDCD2L, TGFB2, CADM4, SERPINB4, PAK4, TCN2, MRPL13, TSEN34, UCP2, PATL1, CNTNAP3, CALCOCO2, MROH6, FGFBP1, PRKD2, PRKCD, FOXA2, MISP, PIH1D1, SINHCAF, INSR, PLAU, TRPA1, GSDME,
CRK, NINL, AMPD3, KLHL5, USP11, DHX33, CTNS, ANXA8L1, TP53I11, PLEKHA7, DDX42, LAMC2, UQCRFS1, ADGRA2, CSNK1E, IGDCC4, INPP5D, KLF5, TMEM65, RAB1B, DENND5B, FGFR4, NEO1, SPATA6L, IGFBP6,
C1QTNF1, FOLR2, LCA5, USF2, DSPP, SAMD11, PDE7A, ARL14, PRAG1, FYB1, RCL1, ETS2, HDAC1, PDLIM1, ACSS1, CSNK2A2, SCRIB, ZDHHC13, ABCA1, SMU1, ZNF572, ATG13, GOLT1A, FBXL20, SLC1A3,
KRT80, FGD6, EHBP1L1, STAG3, MUC16, VCP, RASSF7, NKX2-5, KCTD15, CMIP, ARHGEF16, CPEB4, FBXO17, MYH9, BAIAP2, IER3, TPM2, GABRA5, MAGI3, UBALD2, MARCKSL1, SUPT5H, CELSR1, SRC, APOC1,
TPX2, BAMBI, ANKFY1, C19orf47, XPO7, CDPF1, ZNF609, AKR1B15, LBP, PAQR5, PLCH1, DMTN, ARL2, FSTL4, PSME3, HID1, PORCN, SLCO1B3, DNAJA1, MYADM, REEP6, PLAAT5, RELB, VWA1, SNX6,
WDR1, HMGB3, RPS6KA3, CD38, TNFRSF21, KSR1, LMO7, PVR, PEX5, ADRA1B, PCSK9, RHPN2, IRAK2, TUT7, PCLO, DDX11, NAT14, PIGL, UBOX5, COLGALT2, DNM1, EZH1, VCAM1, ADM, STMN3,
UBE2R2, PRKCA, PUM3, CPE, C11orf58, CCND1, ZNF507, SNAP25, TCIRG1, UBASH3B, SLPI, CAVIN1, LPAR1, HUWE1, TCIM, SCN1B, RIGI, GPCPD1, MEGF8, KIN, ANKEF1, STOM, NHSL3, SH2B2, COL7A1,
EML4, HERC5, TLCD2, KDELR1, TNFRSF10D, STK32B, HIP1, MED25, JUN, SGPL1, NCOA3, ABLIM3, TGFB1, TRIM37, ARHGAP23, SPRED3, VASP, CCT6A, PINK1, CYP2S1, PLD3, TMEM132A, PPP1R37, MAP3K10, MYO5C,
PARP14, AGPAT2, TBC1D8, NCBP3, TSPYL5, LMO4, APOL6, ATP2A2, KIF21B, FBLIM1, PPP2R1A, ZBTB5, VMP1, CLMN, OCLN, EVA1A, HSPA2, SIPA1L3, HGH1, GTPBP1, PON3, ISYNA1, EPHA2, MYO15B, SENP3,
COL4A1, COCH, TM4SF18, GRAMD2B, IQGAP2, VSX1, PFN1, IGF2, TANC2, STIM1, DTX2, RAB5B, NXN, ROBO1, GRAMD4, CANT1, RPS6KB1, ST3GAL5, IL13RA1, CXXC5, FDXR, EXT1, ATG2A, IRS1, TPM4,
TPBG, NHERF2, CHST11, ALDH3B1, MAFF, ESYT1, HNRNPUL1, LRP5, WNK4, CELSR3, ZNF488, DDB2, LLGL1, MINK1, PSIP1, PAPLN, RIPPLY1, MRC2, PPM1L, DGAT1, ANXA1, CDCP1, TMEM98, RAB27B, AMIGO2,
ERI1, CCDC106, ETF1, TNNT1, PREX1, GRB10, SULT1C4, RIC8A, SLC25A37, ERBIN, LACTB, MCM8, ACTBL2, SLC1A5, MEGF6, PPP1R15A, SLC35F3, HIF1A, RNF213, BCL3, CTNND1, FAM168A, ATP2A3, OSBPL10, UNC13D,
PLCXD1, SEMA4B, SLC7A5, RHOU, HKDC1, TGIF2, CALM3, SHANK2, GABRE, HEBP1, NR1H2, ASAP1, ITGB2, CNN2, PPP5C, SLC35F6, WIF1, IFNB1, GSN, TSPAN14, CTDSPL, POLR1A, ZNRF3, MYO10, ABLIM1,
GREM1, GLI1, NFKBIA, AQP7, TBX18, ACTMAP, MEIS3, NUAK2, TACC2, SPECC1, ANKRD27, UBA2, NIPSNAP2, C19orf12, WDR81, RLN1, RAB37, POLD4, PTK2, NBPF3, COL12A1, CTSS, ARPIN-AP3S2, GAB2, NUP62,
GINS1, KDM6B, GRID2, KIFC2, ABR, COTL1, ARF6, TCEA1, SH3RF1, SPEF2, CREBRF, PDCD5, TRPS1, NECAP2, MFHAS1, DTX3, RAB11FIP5, FCGBP, TRAM1, CACNA1H, LLGL2, KAT2A, EDN1, MYLK, PTPRF,
CCND3, GABRA3, MLLT3, AMOTL2, WTIP, RETSAT, FADS2, BATF3, ZC3H12A, PCED1B, IFNL3, CA12, SLC29A1, APOL1, SLCO3A1, INKA2, LPCAT4, SAC3D1, SFRP1, FARP1, THBS1, RETREG3, SDC4, DSTN, ULK2,
SEMA3C, B4GALT4, INA, H1-0, TBC1D17, ABCG1, LPCAT2, ZER1, LTBP1, COQ8B, NLGN2, LTBP3, CLDN4, CD44, JAK2, SMURF2, AMN1, PFKFB3, IFT80, DOK4, AKAP12, R3HDM4, SERINC5, TMEM184B, THUMPD3,
EHBP1, PPP6R1, DENND4C, IL18, IFITM2, RAB11FIP1, CORIN, RABAC1, FAM167A, PKIB, GSDMD, FGL1, SEC14L1, CNTNAP3B, CORO2A, WAC, SUCLG2, BCL2L1, AJUBA, PRODH2, HMGA1, NRP1, PKDCC, PTPN6, CDK5R1,
ATL1, APOH, OSBP, AFAP1L2, NFKBIZ, MAP3K14, NSUN7, TCEA2, SUSD1, LMTK3, ID3, CACNA1D, AZU1, VEZF1, IQSEC1, LENG8, CD68, CREB3L4, ZNF607, S100A3, ADAMTSL3, ZNF256, WNT3, CAPN5, VIL1,
KIRREL3, SLC17A3, ACBD4, NRP2, ARHGEF4, ITGB4, MAP2K6, SCRN1, KMT5C, LPCAT3, SLC16A5, CHMP2B, CCNY, NAA40, CD47, DUSP4, PEPD, CPSF7, MARCKS, MED29, MAP3K8, ARHGAP1, SAT2, ARSL, RCC2,
DRD1, CLSTN3, WWP1, DKK1, ALKBH5, DTX4, KAT2B, PRKCI, GLYAT, SEMA3B, RAB2A, PLXND1, LRRC8A, FGB, LRRK1, SEMA4G, HCAR2, LRIG1, COL27A1, PON2, NRG1, AK3, MTUS1, CAPN1, KCNK1,
NTRK3, COXFA4L3, PMEPA1, MGAM, CDH4, SAP30BP, TTYH3, LPCAT1, KIF13A, CEBPB, CRYZ, PTPRA, TNIP1, ANK1, SIRT2, SHROOM3, CPNE1, ZFP36L1, ALDH2, SMOX, ZBTB4, GAA, PGPEP1, TIMD4, TM4SF5,
MAGEA6, FNBP1L, MYO1E, ABHD17C, CDKN1C, RAB4B, CAMTA2, TSR1, ASB2, SLC33A1, PARD3, AXL, FGA, TOR4A, YARS1, NECTIN2, DENND11, AREG, MZF1, PTOV1, UBE2G1, MYRF, ZNF580, RSPO3, PNMA8A,
RBFOX3, TJP1, ZFP36, TBC1D2, ARHGAP26, FHL2, CLPTM1, OLFML3, RNASE3, SYNGR2, CAMK2N1, RHOV, WWC1, SPTB, VAV1, NLRP2B, PGGHG, PKP2, NUCB1, KCNT2, LASP1, NECTIN3, MGAT5B, CTSB, CNOT7,
LRRC75A, FAM171A1, KLF10, RUSC2, TWIST1, TSPAN5, LZTS3, FAM43A, TGFBR2, MYPOP, ENO2, OASL, BCAR1, EHF, IRF1, TGIF1, NAV1, CYTH3, CNTROB, ACBD5, NUMA1, CXCL2, OAS3, BCKDHA, BAX,
CD99L2, SLC12A7, LAMA4, HSD17B14, LRRK2, PPME1, CSF1, ABHD12, PGAP2, EPS8L2, UNC13A, HRNR, CYTH2, IRF2BP1, U2AF1L4, COL18A1, C12orf75, DPP3, AOPEP, C4BPA, HCN4, GRID1

Down-regulated or lower (778):
AASS, ABCA8, ABCB1, ABCB10, ABCB6, ABCD1, ABCG2, ABHD14B, ACD, ACSS3, ACTR3, ADAM15, ADAM23, ADAMTS1, ADARB1, ADCY7, ADCY9, ADGRA3, ADGRG1, ADGRL2, ADIPOR1, ADPGK, AGFG1, AHCYL1, AKR1C1,
ALDOC, ALPK2, AMDHD1, ANAPC1, ANAPC5, ANK3, ANKH, ANKRD44, ANTXR1, ANXA3, ANXA6, APLN, APLP2, APP, ARHGAP17, ARL2BP, ARL5A, ARMCX2, ARRDC2, ASAP2, ASS1, ATAD3B, ATG9A, ATP1A4, ATP1B3,
ATP5MC3, ATP6AP1, ATP6AP2, AURKA, AVPI1, B3GALNT2, B4GALNT1, BACE2, BCAN, BCKDHB, BCL11B, BCL2, BDNF, BEGAIN, BEX5, BMP6, BMS1, BPNT1, BZW1, BZW2, C13orf42, C1GALT1C1, C5orf15, C5orf24, C6orf89,
CABYR, CADM2, CALM1, CALU, CAMK2D, CANX, CASP7, CASP8, CBFB, CBX5, CCDC116, CCDC85A, CCDC9B, CCN2, CCN5, CCNG1, CD46, CD55, CD70, CDH10, CDH11, CEBPZOS, CEP20, CEP72, CGREF1,
CHGA, CHMP1B, CHPF, CHPF2, CHST14, CIAO2B, CIAPIN1, CILK1, CKAP4, CKB, CKLF, CLDN16, CLINT1, CLIP1, CLN8, CMBL, CNOT1, CNOT9, COBLL1, COL4A3, COL4A4, COL4A5, COL4A6, COLGALT1, COPA,
COPG1, CPED1, CREG1, CREM, CRLF1, CRTAP, CRTC3, CSDE1, CSF2RA, CSK, CSNK1A1, CSRP1, CTIF, CTNNA1, CTNNAL1, CTPS1, CTSC, CTSZ, CUL4A, CXCL8, CYP2E1, CYP4F11, CYP4V2, DAG1, DBI,
DCLK2, DDI2, DDIT4, DDIT4L, DDX18, DDX28, DELE1, DESI2, DGKD, DHCR24, DHRS7C, DISP1, DMD, DNAH17, DNAJA3, DNAJC10, DNAJC15, DNAJC5, DNASE1L1, DNER, DOC2B, DOCK11, DOCK7, DOK1, DPP10,
DPY19L1, DSG2, DTL, DUSP22, DUSP6, DUSP9, DYNC1LI2, E4F1, EBNA1BP2, ECE1, ECM1, EDA2R, EDC3, EEF1A2, EEIG2, EFEMP1, EFHD2, EFNA1, EFR3B, EGF, EID1, EIF2AK4, EIF2S3, EIF3A, EIF3C,
EIF4EBP2, EIF4H, EIF5, ELL2, ELOVL5, EMB, EMP1, EMP2, ENG, ENTREP3, EPDR1, EPGN, EPHA3, EPHA4, EPHX1, EPRS1, ERAP1, ERC2, ESM1, ESYT2, ETF1, ETV1, ETV4, EVI5L, EXO1,
F2RL2, FABP5, FAM13B, FAM20B, FANCA, FARP2, FBN1, FERMT3, FHAD1, FHDC1, FKBP10, FKBP9, FLRT2, FLVCR1, FLYWCH1, FNDC3B, FOXA1, FOXC1, FRMD6, FSTL1, FUS, FZD1, GALC, GALNT15, GALNT17,
GALNT2, GALP, GAS6, GASK1B, GBA1, GDA, GDE1, GFPT1, GGA2, GLB1L2, GLCE, GLG1, GLI3, GLP2R, GLTP, GM2A, GNAS, GNG12, GNL1, GORASP2, GOSR2, GOT2, GPAT3, GPC1, GPD2,
GPR22, GPRC5A, GPX3, GRAMD1B, GREM2, GRPEL2, GSTA3, GSTM3, GTF3C1, GTF3C3, GUK1, HADH, HADHA, HAPLN3, HAPSTR1, HDAC4, HDLBP, HEATR5A, HECTD2, HERPUD1, HEXB, HINT3, HJURP, HLA-F, HNRNPA3,
HOOK2, HPCAL1, HR, HSD17B10, HSF4, HSPA4, HSPA9, HSPB8, HYOU1, IARS2, IDH1, IDH3A, IFI16, IFI27L2, IFI6, IFITM3, IGF2R, IGFBP2, IGFBP7, IL18R1, IL1RAP, IL6R, INSIG1, INSRR, INTS6L,
IPPK, IQGAP1, IRAK1, ITFG1, ITGA1, ITGA6, ITPK1, ITPR1, ITPR3, ITPRIP, IVD, JAK1, JCAD, JTB, KANSL3, KATNB1, KAZALD1, KCNAB2, KCNE4, KCNK2, KCTD20, KCTD3, KDM5D, KIAA0040, KIF22,
KIF26A, KLHL3, KLK1, KLLN, L1CAM, LAMP1, LANCL1, LARP1, LARS1, LCN1, LDHD, LIMCH1, LITAF, LMNA, LMNB2, LOXL3, LRP11, LRP8, LRPAP1, LRRC9, LXN, LYPD1, MAGEA1, MAGEB2, MAGED1,
MAGED2, MAN2A1, MANF, MAP7, MAPK1IP1L, MAPK9, MARCHF4, MARK4, MAT2A, MAZ, MCAM, MCC, MCL1, METAP1, METTL21A, METTL5, METTL8, MFAP3, MFF, MFSD12, MFSD6, MGAT5, MIMS2, MLLT1, MLLT11,
MN1, MOAP1, MOB4, MORF4L2, MPP2, MRPL3, MRPL30, MSN, MT1A, MTAP, MTCH1, MYL9, MYO5B, MYOF, MZT2B, NAGA, NAGPA, NAMPT, NBAS, NBDY, NCOA7, NCR3LG1, NCSTN, NDFIP1, NDNF,
NDUFS1, NEDD1, NEDD9, NEFL, NEK6, NEK7, NES, NETO2, NFATC2, NFATC3, NFE2L2, NHSL1, NIBAN1, NID2, NIFK, NIPAL3, NLRC5, NME4, NMRK1, NNT, NOL3, NOMO1, NOMO2, NOP58, NPIPB13,
NPM3, NPTX2, NQO2, NRCAM, NRXN3, NSUN3, NTN4, NTSR1, NUDT19, NUDT21, NUP155, NUP93, NUTF2, OAS1, OAZ1, OGDH, OGFOD1, OGT, OLFML2A, OPN3, OSBPL1A, OSBPL5, OSGIN1, OSTC, P3H1,
P3H2, P3H3, P4HA1, PA2G4, PAPSS2, PARP10, PARP4, PCBP3, PCDH20, PCDH7, PCDHB16, PCDHGC3, PCID2, PCSK5, PCTP, PCYOX1L, PDE10A, PDE1C, PDE3A, PDE3B, PDE4B, PDIA3, PDIA4, PDIA6, PDPK1,
PDXDC1, PELI2, PELP1, PERP, PFKM, PGK1, PGR, PGRMC1, PHAF1, PHF20, PHGDH, PHKB, PID1, PIK3R1, PIR, PISD, PLA2R1, PLAT, PLEKHA5, PLOD1, PLOD3, PM20D1, PNMA1, PODXL2, POFUT1,
POGK, POGLUT2, POLR2J3, PPFIBP1, PPHLN1, PPIF, PPP1R15B, PPP1R3C, PPP2R1B, PPP2R5C, PPT1, PRDX5, PRG2, PRICKLE1, PRKAR1A, PRKD3, PRKN, PROCR, PRR5L, PRRC1, PSD3, PTEN, PTGR1, PTPRD, PTPRN,
PTPRQ, PYGB, PYGL, QPCT, QSOX1, R3HDM1, RAB18, RAB20, RAB31, RAB39B, RAB3B, RAB3GAP1, RADIL, RAPGEF4, RAPH1, RARS1, RASSF3, RASSF8, RBM11, RBM12, REPS1, RETREG1, REXO5, RFK, RGL3,
RHBDD1, RHOB, RIPOR1, RPS6KL1, RRM2, RTL10, RTN4, RUSF1, RUVBL1, S100A10, SAMD5, SAPCD2, SASH1, SCARA3, SCARA5, SCARB1, SCCPDH, SCD, SDC2, SDC3, SDF4, SEC22B, SEC24A, SELENBP1, SELENOI,
SEMA3A, SEMA3E, SEPTIN10, SERBP1, SERPINB5, SERPINB8, SERPIND1, SERPINE2, SESTD1, SETD7, SF3B1, SFXN1, SGMS1, SH2B1, SH2D4A, SH3KBP1, SH3PXD2B, SHC1, SHISAL1, SIL1, SKAP2, SLC12A4, SLC15A5, SLC16A14, SLC16A6,
SLC1A4, SLC20A1, SLC25A21, SLC25A29, SLC25A3, SLC25A37, SLC25A6, SLC26A2, SLC2A13, SLC2A3, SLC35B2, SLC38A5, SLC39A8, SLC44A1, SLC48A1, SLC50A1, SLC5A6, SLC6A6, SLC6A8, SLC9A2, SLCO5A1, SLF1, SLITRK2, SMARCA4, SMIM10,
SMYD3, SNCA, SNCG, SNRNP200, SNX29, SOCS3, SORBS2, SORD, SOWAHC, SOX6, SPAM1, SPATS2L, SPIRE2, SPOCK1, SPRY3, SPRY4, SPTA1, SPTAN1, SPTBN1, SRPX2, SRXN1, ST3GAL1, ST3GAL4, STARD4, STARD7,
STC2, STK25, STK26, STXBP6, SUSD5, SVIP, SYBU, SYNPO, SYTL2, TAF7, TAFA5, TALDO1, TANC1, TAOK2, TCAF2, TCTN3, TENM1, TENT5A, TFAP2A, TFG, TFPI2, TFRC, TGFBR1, THBS3, TIGD1,
TLR6, TMED10, TMED3, TMED9, TMEM100, TMEM106C, TMEM131L, TMEM132E, TMEM144, TMEM167A, TMEM208, TMEM209, TMEM214, TMEM245, TMEM263, TMEM47, TMPO, TMTC1, TMTC2, TMX4, TNFAIP3, TNFRSF11B, TNFSF9, TOB1, TOMM20,
TOR3A, TOX4, TP53BP1, TRABD2B, TRAK2, TRIM2, TRPV2, TRPV6, TSC22D3, TSPAN13, TSPAN7, TTC6, TTLL12, TUBA1A, TUBB4A, TUBGCP4, TUFM, TXNDC11, TXNDC15, TXNIP, TXNRD1, UBE2D3, UBE3C, UBL7, UBR7,
UCHL5, UFC1, UGGT1, UNC119B, UNKL, UQCRC2, UQCRQ, URB1, USP1, UXT, VANGL1, VASH2, VIM, VKORC1, VPS52, VSIG2, VTN, WARS1, XYLT1, YIPF6, YWHAG, ZBTB38, ZEB2, ZKSCAN2, ZMPSTE24,
ZNF106, ZNF365, ZNF738
